Organism: Homo sapiens
Source: Enrichr library LINCS L1000 Chem Pert Consensus Sigs
Set type: genes differentially expressed after treatment with a drug or compound
Resource: https://maayanlab.cloud/sigcom-lincs/#/Download

Up-regulated or higher (247):
PADI2, ALG8, HOXB6, KCTD14, PAXBP1, WT1, MUC16, GRAMD2B, MEP1A, OXTR, FAF1, DNAJA3, HOPX, RGS4, HDAC9, GGCT, SEMA3C, TRMT13, CLCA1, SMURF2, ELF5, DMD, CLN5, KRT8, SERPINE2,
PRKCA, DRAP1, ATP8A1, NR3C2, SMYD2, AP1S2, UBL3, PANK2, MRPS34, MT1G, EXOSC4, MT1HL1, SLC19A2, ZNF593, ADGRF5, SNRPB2, NOTCH2, CDC42EP3, TMEM126B, CLDN8, SDC4, RAMP1, POLR3K, ADGRG2, MS4A12,
CEACAM6, CIAO3, RAB40B, MAMLD1, TMEM158, DKK1, GATA6, MTMR2, PDGFC, UCHL3, TNFRSF12A, MT2A, UGT2B17, CDH11, IGLL1, VDR, FAM216A, TCFL5, SLC1A1, SPRED2, DUSP2, NVL, CFTR, CCNB1IP1, AKAP1,
GAB2, DDX21, TGFBR2, SNRPB, SORL1, POLG2, FOXK2, CTPS1, MYC, PTK2, LGALS3, SLC20A1, LYPD1, AIMP2, SPINK2, PRR5L, PLAU, SLC35F2, THAP12, LIF, HP, EPS8, BCAR3, GRWD1, OTULINL,
AGAP1, APMAP, SFTPB, EGR2, HERPUD1, CNPY3, SIRAL2, MAGEA6, FOLR1, ATIC, TEX10, MICAL2, CD96, PARVA, TOX3, SCML1, SLC34A2, FJX1, MT1F, FUS, NPTX1, TMEM230, CAPN2, NSUN6, RASA1,
NPY1R, FKBP5, TENM4, FZD7, CCNB2, RPL10, DIPK1A, CDS1, TES, ZBTB35, SLC26A3, POLR1E, MT1H, LGR4, DET1, P2RX5, PTPN3, ESF1, NARS2, CLDN3, PRKCQ, POSTN, CHN2, OSBPL3, CD9,
ENDOD1, CHI3L1, ADAM19, ACSL5, IRS2, RARRES1, GPR161, NPY, RGS1, OGFOD3, SLC26A2, MAGEA3, ADO, LILRA4, ALG13, S100A10, KRT20, GPR37, CHKA, BYSL, GMDS, RBPJ, NRGN, SFTPA2, FABP1,
CXCL9, CDH6, KRT81, STX1A, KLK7, UTP14A, CPVL, EPCAM, GNA14, IER3, EPB41L4B, LAPTM4B, ZDHHC6, DNAJC12, PON3, VAV3, TCTA, VPS51, RAD51C, DUSP4, SIGMAR1, XPNPEP1, ATP1A1, CEP57, EREG,
CEMIP, RRS1, PDE9A, LAMP5, MT1E, ITGA3, ZG16, PEX11A, MEA1, ENPP1, NFATC3, PFKP, GADD45G, PSMG1, TEX30, ASPN, LDLRAD4, UGT2B28, NT5E, LY75, ZNF7, WDR3, RRAS2, ALCAM, CYBRD1,
PER2, ARHGAP15, CLDN4, PAK1, C4BPA, C3, PLAT, GRB14, TIMM9, YAP1, AREG, RIOX2, KLHL21, CLNS1A, CKLF, DCBLD2, TSPAN8, PMM2, TASOR2, PHLDA2, GNMT, NELL2

Down-regulated or lower (248):
FSTL1, SERINC1, ISCU, ARG2, SPRR1B, TNFSF10, BHMT2, G0S2, SERPINB4, SDCBP, FBN2, GJA1, RTN2, BLVRB, MUC5AC, FKBP1B, CYP1A1, RNF44, S100A8, ISL1, DRAM1, ATF3, EPHX1, BTG2, STOM,
AKR1C1, TLE5, ERG28, CCNB1, OAZ1, CLCA2, ABHD4, TUBB2A, TUBB2B, VAMP1, IFITM3, AQP3, EPB41L3, LYZ, ACKR3, IL1R1, CXCL1, SCPEP1, APOBEC3A, NDUFB4, ALOX5, ATP2A3, SPRR1A, CFH, INSM1,
WASHC4, COXFA4L2, KLK11, COL15A1, AKR1B10, DSG3, SERPING1, PRKAR2B, HNRNPH2, IL1RN, IFITM1, ISG20, RARRES2, AIDA, REG1A, LCK, COX7A1, MCAM, SRC, SERPINB9, SLC15A3, S100A11, CYB5A, KRT6A, SERF2,
CNDP2, COCH, UFM1, AK4, SLC6A8, C1R, MINK1, TFPI, FGFBP1, GOLT1B, GOLPH3L, TMEM45A, MME, ACAT2, LY6D, NPTX2, RNASET2, TP63, HMGN3, AEBP1, NRIP1, RHOB, FBLN2, CTSK, CSRP2,
E2F2, PIR, RIT1, SH2B2, WDTC1, ISCA1, RHCG, IFI27, FZD10, MSMO1, OLFML2B, ZIC1, ADIRF, HSPB8, CSTA, SNRK, TRIM16, GNG11, FBLN1, KLK13, HMOX1, CD93, RBP4, MDK, C1S,
CXCL6, CYP1B1, MAOA, DLX5, DICER1, CRYBG1, FABP5, NKX3-1, MARCKS, HMGCS1, LEPR, DUOX2, S100A9, NR4A1, NRIP3, ALDH1A1, HBB, RAP2B, FOXF1, SPRR3, SERPINB5, GM2A, PRR4, GOLM1, ACTB,
GABARAPL1, MKNK2, CNOT4, DSC3, SPRR2B, CFD, ARMCX1, CXCL5, TBC1D9, SOD2, LPCAT1, PDIA3, DLD, MMP12, SEMA6A, AKR1C2, OLFM1, THBD, GPX2, CDK14, PLTP, NES, PLA2G2A, NRCAM, CTSZ,
ROBO1, SQLE, KRAS, MINDY1, ANGPTL2, TFF1, GRK5, PHIP, TNS3, ECM1, ATP2A2, AKR1C3, SERPINB2, S100A7, GULP1, ATP1A2, PLEKHM1, NOTCH3, DLK1, SELENOP, GPX4, SERPINB3, GRN, CRABP2, FADS1,
MXRA5, GSTA1, F13A1, CRABP1, IFITM2, NDFIP1, PLEKHA5, CRCT1, FGR, PSAP, IFI30, LY96, MMP10, CCN5, PLPP3, HEBP2, NDN, KRT14, TRIM29, NQO2, ADM, MAFB, RGCC, FABP4, COX7B,
BTG1, WNK1, TXNIP, LYPD3, SLC7A7, SPON2, VWF, SLC7A8, ZNF423, CTSA, SASH1, OSR2, KRT13, SCD, SLC2A6, SERPINB1, ALDH3A1, ADGRL2, MECOM, IL32, GUK1, PGD, BPGM

Set: DCEBIO
